Organism: Homo sapiens
Source: Harmonizome dataset CMAP Signatures of Differentially Expressed Genes for Small Molecules
Set type: small molecule perturbation
Association: gene-small molecule associations by differential expression of gene following small molecule perturbation
Measurement: gene expression by microarray

Increased expression (99):
PPFIA3, NBL1, MVB12B, CREBZF, IL15RA, SEMA4D, SUMO1, NAB1, ZMIZ2, ARTN, EHBP1L1, N4BP3, FSTL3, CCSER2, FAM204A, GALC, MUC3A, PLCD1, KIF13B, RANBP3, PRB4, NECTIN3, ARNT, USP7, SRD5A3,
ZNF609, CD58, INPP4A, PTK6, ALDH4A1, CACNA1D, MAFB, MAPK11, ORC5, TRIO, MBOAT7, NHERF2, USB1, PTP4A3, LOC730101, ATXN2L, BCL11B, RASAL1, SLC11A2, KMT2A, SERPINE2, HTT, CD55, SLC6A6, MAP3K12,
TLE4, NR3C1, TTLL3, GRIK5, FLOT1, AKR1C2, GPR137, PLCB1, TRIM38, SEL1L3, RIPK4, PTPRU, MED1, RARA, ZNF770, RNFT2, THNSL1, CHST7, HS1BP3, DDIT4, APOM, GIT2, FEZ1, PACS1, TRPC1,
RANBP10, PIM1, ARMCX2, EPHA1, SYNGR1, ARHGDIG, NCAPH2, EXPH5, CCL19, ZNF318, MAP4, TRIM23, EDRF1, SP1, CDK5R1, ZNF551, ADAM22, CYP26A1, DST, IL4R, SUN1, WLS, ABCC4, SLC7A11

Decreased expression (98):
- ACADSB (acyl-CoA dehydrogenase short/branched chain)
- ADIPOR2 (adiponectin receptor 2)
- ALDOC (aldolase, fructose-bisphosphate C)
- ALPK1 (alpha kinase 1)
- ANXA2P3 (annexin A2 pseudogene 3)
- ARHGAP10 (Rho GTPase activating protein 10)
- ARHGEF1 (Rho guanine nucleotide exchange factor 1)
- ATP7B (ATPase copper transporting beta)
- ATP8B2 (ATPase phospholipid transporting 8B2)
- BACE1 (beta-secretase 1)
- C1orf115 (chromosome 1 open reading frame 115)
- C9orf40 (chromosome 9 open reading frame 40)
- CBR3 (carbonyl reductase 3)
- CIC (capicua transcriptional repressor)
- CLUHP3 (CLUH pseudogene 3)
- CNPY3 (canopy FGF signaling regulator 3)
- CSTF3 (cleavage stimulation factor subunit 3)
- DCAF13 (DDB1 and CUL4 associated factor 13)
- DEAF1 (DEAF1 transcription factor)
- DOCK1 (dedicator of cytokinesis 1)
- DVL1 (dishevelled segment polarity protein 1)
- DYSF (dysferlin)
- E4F1 (E4F transcription factor 1)
- EDC3 (enhancer of mRNA decapping 3)
- ELOVL4 (ELOVL fatty acid elongase 4)
- ENPEP (glutamyl aminopeptidase)
- EPHA2 (EPH receptor A2)
- ERCC5 (ERCC excision repair 5, endonuclease)
- ERN2 (endoplasmic reticulum to nucleus signaling 2)
- EVPL (envoplakin)
- FBXL6 (F-box and leucine rich repeat protein 6)
- FKBP5 (FKBP prolyl isomerase 5)
- FURIN (furin, paired basic amino acid cleaving enzyme)
- GALNT14 (polypeptide N-acetylgalactosaminyltransferase 14)
- GATA4 (GATA binding protein 4)
- GNE (glucosamine (UDP-N-acetyl)-2-epimerase/N-acetylmannosamine kinase)
- H2AC13 (H2A clustered histone 13)
- H2BC14 (H2B clustered histone 14)
- H3C10 (H3 clustered histone 10)
- H4C4 (H4 clustered histone 4)
- IP6K1 (inositol hexakisphosphate kinase 1)
- LHPP (phospholysine phosphohistidine inorganic pyrophosphate phosphatase)
- LHX1 (LIM homeobox 1)
- LMBR1L (limb development membrane protein 1 like)
- LZTR1 (leucine zipper like post translational regulator 1)
- MAP1S (microtubule associated protein 1S)
- MAPK12 (mitogen-activated protein kinase 12)
- MCOLN3 (mucolipin TRP cation channel 3)
- MED22 (mediator complex subunit 22)
- MFSD11 (major facilitator superfamily domain containing 11)
- MGMT (O-6-methylguanine-DNA methyltransferase)
- MICALL2 (MICAL like 2)
- MINDY3 (MINDY lysine 48 deubiquitinase 3)
- MITF (melanocyte inducing transcription factor)
- MYO1F (myosin IF)
- NFKBIE (NFKB inhibitor epsilon)
- NHEJ1 (non-homologous end joining factor 1)
- NPL (N-acetylneuraminate pyruvate lyase)
- NSD1 (nuclear receptor binding SET domain protein 1)
- OGFRL1 (opioid growth factor receptor like 1)
- OLFML3 (olfactomedin like 3)
- OSGEP (O-sialoglycoprotein endopeptidase)
- PARP12 (poly(ADP-ribose) polymerase family member 12)
- PARP16 (poly(ADP-ribose) polymerase family member 16)
- PGP (phosphoglycolate phosphatase)
- PLCB3 (phospholipase C beta 3)
- PLD2 (phospholipase D2)
- PMP22 (peripheral myelin protein 22)
- PNPLA6 (patatin like domain 6, lysophospholipase)
- PODXL (podocalyxin like)
- POP1 (POP1 ribonuclease P/MRP subunit)
- RFNG (RFNG O-fucosylpeptide 3-beta-N-acetylglucosaminyltransferase)
- SCUBE2 (signal peptide, CUB domain and EGF like domain containing 2)
- SETMAR (SET and mariner transposase domain methyltransferase)
- SLC25A23 (solute carrier family 25 member 23)
- SLC2A6 (solute carrier family 2 member 6)
- SLC37A1 (solute carrier family 37 member 1)
- SMA4
- SREK1IP1 (SREK1 interacting protein 1)
- STAG3L4 (STAG3 cohesin complex component like 4 (pseudogene))
- STX1A (syntaxin 1A)
- TAF13 (TATA-box binding protein associated factor 13)
- TAF15 (TATA-box binding protein associated factor 15)
- TAOK1 (TAO kinase 1)
- TCTN1 (tectonic family member 1)
- THRAP3 (thyroid hormone receptor associated protein 3)
- TIPRL (TOR signaling pathway regulator)
- TMEM53 (transmembrane protein 53)
- TNS2 (tensin 2)
- TPST1 (tyrosylprotein sulfotransferase 1)
- TRMU (tRNA mitochondrial 2-thiouridylase)
- TRPC4AP (transient receptor potential cation channel subfamily C member 4 associated protein)
- UBQLN4 (ubiquilin 4)
- ZC3H12A (zinc finger CCCH-type containing 12A)
- ZMAT5 (zinc finger matrin-type 5)
- ZNF492 (zinc finger protein 492)
- ZNF675 (zinc finger protein 675)
- ZNF813 (zinc finger protein 813)

Set: fenofibrate-7432
